Gene set: HMS3745G19
Species: Homo sapiens
Database: Enrichr library Proteomics Drug Atlas 2023
Set type: proteins whose abundance changes after treatment with a compound
Resource: https://www.nature.com/articles/s41587-022-01539-0

Up-regulated or higher (148):
- ABCB1 (ATP binding cassette subfamily B member 1)
- ABHD2 (abhydrolase domain containing 2, acylglycerol lipase)
- ABHD3 (abhydrolase domain containing 3, phospholipase)
- ACACB (acetyl-CoA carboxylase beta)
- ACAT2 (acetyl-CoA acetyltransferase 2)
- ACSS2 (acyl-CoA synthetase short chain family member 2)
- ACTN3 (actinin alpha 3)
- ADAR (adenosine deaminase RNA specific)
- ADGRG1 (adhesion G protein-coupled receptor G1)
- AGPAT4 (1-acylglycerol-3-phosphate O-acyltransferase 4)
- ALDOC (aldolase, fructose-bisphosphate C)
- APOB (apolipoprotein B)
- APOE (apolipoprotein E)
- ATF6B (activating transcription factor 6 beta)
- ATP6V1F (ATPase H+ transporting V1 subunit F)
- B4GALT5 (beta-1,4-galactosyltransferase 5)
- BCL9 (BCL9 transcription coactivator)
- BSDC1 (BSD domain containing 1)
- CACNA1E (calcium voltage-gated channel subunit alpha1 E)
- CALB2 (calbindin 2)
- CD63 (CD63 molecule)
- CDKN1A (cyclin dependent kinase inhibitor 1A)
- CEP89 (centrosomal protein 89)
- CFAP57 (cilia and flagella associated protein 57)
- CPEB3 (cytoplasmic polyadenylation element binding protein 3)
- CSTF2 (cleavage stimulation factor subunit 2)
- CUTA (cutA divalent cation tolerance homolog)
- CYP4F11 (cytochrome P450 family 4 subfamily F member 11)
- CYP51A1 (cytochrome P450 family 51 subfamily A member 1)
- DBI (diazepam binding inhibitor, acyl-CoA binding protein)
- DHCR24 (24-dehydrocholesterol reductase)
- DHCR7 (7-dehydrocholesterol reductase)
- DIPK1B (divergent protein kinase domain 1B)
- DNM1L (dynamin 1L)
- DOCK11 (dedicator of cytokinesis 11)
- DOP1A (DOP1 leucine zipper like protein A)
- ENPP5 (ectonucleotide pyrophosphatase/phosphodiesterase family member 5)
- ERG28 (ergosterol biosynthesis 28 homolog)
- ERICH5 (glutamate rich 5)
- FADS1 (fatty acid desaturase 1)
- FAM110C (family with sequence similarity 110 member C)
- FAR1 (fatty acyl-CoA reductase 1)
- FASN (fatty acid synthase)
- FBLIM1 (filamin binding LIM protein 1)
- FDFT1 (farnesyl-diphosphate farnesyltransferase 1)
- FDPS (farnesyl diphosphate synthase)
- FGFBP1 (fibroblast growth factor binding protein 1)
- FRRS1 (ferric chelate reductase 1)
- FTH1 (ferritin heavy chain 1)
- GALNS (galactosamine (N-acetyl)-6-sulfatase)
- GON7 (GON7 subunit of KEOPS complex)
- GXYLT1 (glucoside xylosyltransferase 1)
- H1-0 (H1.0 linker histone)
- HAL (histidine ammonia-lyase)
- HAS3 (hyaluronan synthase 3)
- HMGCR (3-hydroxy-3-methylglutaryl-CoA reductase)
- HMGCS1 (3-hydroxy-3-methylglutaryl-CoA synthase 1)
- HMOX1 (heme oxygenase 1)
- HSD17B7 (hydroxysteroid 17-beta dehydrogenase 7)
- IDI1 (isopentenyl-diphosphate delta isomerase 1)
- IFITM3 (interferon induced transmembrane protein 3)
- IGSF8 (immunoglobulin superfamily member 8)
- JPT1 (Jupiter microtubule associated homolog 1)
- KCNN4 (potassium calcium-activated channel subfamily N member 4)
- KSR2 (kinase suppressor of ras 2)
- LAMC2 (laminin subunit gamma 2)
- LAPTM4A (lysosomal protein transmembrane 4 alpha)
- LCP1 (lymphocyte cytosolic protein 1)
- LDLR (low density lipoprotein receptor)
- LPIN1 (lipin 1)
- LRP10 (LDL receptor related protein 10)
- LSS (lanosterol synthase)
- LTBP3 (latent transforming growth factor beta binding protein 3)
- MAFF (MAF bZIP transcription factor F)
- MED10 (mediator complex subunit 10)
- MEX3C (mex-3 RNA binding family member C)
- MICA (MHC class I polypeptide-related sequence A)
- MICB (MHC class I polypeptide-related sequence B)
- MID1IP1 (MID1 interacting protein 1)
- MIEN1 (migration and invasion enhancer 1)
- MLXIPL (MLX interacting protein like)
- MSMO1 (methylsterol monooxygenase 1)
- MT1E (metallothionein 1E)
- MT1X (metallothionein 1X)
- MT2A (metallothionein 2A)
- MVD (mevalonate diphosphate decarboxylase)
- MVK (mevalonate kinase)
- NDFIP2 (Nedd4 family interacting protein 2)
- NEU1 (neuraminidase 1)
- NIBAN1 (niban apoptosis regulator 1)
- NOL12 (nucleolar protein 12)
- NOLC1 (nucleolar and coiled-body phosphoprotein 1)
- NPC1 (NPC intracellular cholesterol transporter 1)
- NRP1 (neuropilin 1)
- ODC1 (ornithine decarboxylase 1)
- OSMR (oncostatin M receptor)
- P2RX4 (purinergic receptor P2X 4)
- PAH (phenylalanine hydroxylase)
- PCDH1 (protocadherin 1)
- PCSK9 (proprotein convertase subtilisin/kexin type 9)
- PFKFB4 (6-phosphofructo-2-kinase/fructose-2,6-biphosphatase 4)
- PIP (prolactin induced protein)
- PLPP2 (phospholipid phosphatase 2)
- PRCP (prolylcarboxypeptidase)
- PRELID3B (PRELI domain containing 3B)
- PUS10 (pseudouridine synthase 10)
- RBM4B (RNA binding motif protein 4B)
- RNASEH1 (ribonuclease H1)
- RNF126 (ring finger protein 126)
- RNF145 (ring finger protein 145)
- RNF223 (ring finger protein 223)
- RP2 (RP2 activator of ARL3 GTPase)
- RPL31 (ribosomal protein L31)
- S100A5 (S100 calcium binding protein A5)
- SATB2 (SATB homeobox 2)
- SAYSD1 (SAYSVFN motif domain containing 1)
- SC5D (sterol-C5-desaturase)
- SCARB1 (scavenger receptor class B member 1)
- SCD (stearoyl-CoA desaturase)
- SCNN1A (sodium channel epithelial 1 subunit alpha)
- SLC38A2 (solute carrier family 38 member 2)
- SLC49A4 (solute carrier family 49 member 4)
- SLFN5 (schlafen family member 5)
- SOX13 (SRY-box transcription factor 13)
- SQLE (squalene epoxidase)
- SREBF1 (sterol regulatory element binding transcription factor 1)
- SREBF2 (sterol regulatory element binding transcription factor 2)
- STARD3NL (STARD3 N-terminal like)
- STYK1 (STY kinase 1)
- TACSTD2 (tumor associated calcium signal transducer 2)
- TM7SF3 (transmembrane 7 superfamily member 3)
- TMEM41B (transmembrane protein 41B)
- TMEM59 (transmembrane protein 59)
- TNFRSF10B (TNF receptor superfamily member 10b)
- TNFRSF10D (TNF receptor superfamily member 10d)
- TNFRSF12A (TNF receptor superfamily member 12A)
- TNFRSF21 (TNF receptor superfamily member 21)
- TNFSF9 (TNF superfamily member 9)
- TRIAP1 (TP53 regulated inhibitor of apoptosis 1)
- TRIB3 (tribbles pseudokinase 3)
- TRPM4 (transient receptor potential cation channel subfamily M member 4)
- TSPAN3 (tetraspanin 3)
- TSTD1 (thiosulfate sulfurtransferase like domain containing 1)
- UBQLN2 (ubiquilin 2)
- UPP1 (uridine phosphorylase 1)
- YAP1 (Yes1 associated transcriptional regulator)
- ZNF653 (zinc finger protein 653)
- ZNF771 (zinc finger protein 771)

Down-regulated or lower (147):
ACAD10, ACSL6, ALKBH1, ANKEF1, APBB1, APLP1, ARHGEF26, ARHGEF4, ASAH1, ATXN7L3, AXIN2, B9D1, BCL2L12, BMP8A, CBX7, CCAR2, CCNA1, CCNB1, CCNB2, CCNQ, CD81, CDC25A, CDK10, CHKB, CLN5,
COA5, COQ2, CRABP2, DEAF1, DUOX1, EFCAB14, ENDOG, EPHA4, ETS1, F3, FAN1, FBRSL1, FBXL4, FSTL1, FZD7, GALNT14, GALNT5, GHITM, HBA1, HOXA7, HPD, HSPG2, IP6K1, IVNS1ABP, JMJD4,
KCTD12, KIF1B, KLHL23, KRTCAP3, LANCL3, LATS2, LIPT1, LOXL2, LRR1, LRRC58, LYRM1, MATR3, MCEE, MCOLN1, MDM4, MERTK, MIEF1, MINDY2, MR1, MTFMT, NAAA, NEIL3, NMU, NPHP1, NR2F2,
NSUN3, OBI1, OSBPL7, OSCP1, OTC, PCLAF, PDE6D, PDE7A, PDSS1, PEX2, PIGU, PIM3, PKMYT1, PLIN2, PLK1, PPT1, PRXL2C, PWWP2B, PWWP3A, QTMAN, RAB24, RAB6B, RAD9A, RALGAPA2, RAP1B,
RCE1, RFX2, RITA1, RMI2, RND3, RRM2, RSAD1, RTL6, SATB1, SCPEP1, SDHAF3, SDR39U1, SEMA6B, SERF2, SESTD1, SH3BP4, SLC4A11, SLC7A1, SLC7A2, SMPD1, SNAP47, SYTL3, TACC3, TBC1D7, TCOF1,
TMEM120B, TMEM160, TMEM222, TOP2A, TP73, TROAP, TSKU, TSPAN31, TUBAL3, TWF1, TXNDC15, UBE2S, ULK1, WHAMM, ZIC5, ZMIZ2, ZMYM5, ZNF124, ZNF195, ZNF263, ZNF317, ZRANB1
